# LJP005 MCF7 3H-NVP-BEZ235-10

Organism: Homo sapiens
Source: Enrichr library LINCS L1000 Chem Pert
Set type: genes differentially expressed after treatment with a drug or compound
Resource: https://clue.io/

Up-regulated or higher (67):
- ACTG2 (actin gamma 2, smooth muscle)
- AMIGO2 (adhesion molecule with Ig like domain 2)
- ANGPT1 (angiopoietin 1)
- AQP1 (aquaporin 1 (Colton blood group))
- BBOX1 (gamma-butyrobetaine hydroxylase 1)
- BHLHE41 (basic helix-loop-helix family member e41)
- CBR3 (carbonyl reductase 3)
- CD44 (CD44 molecule (IN blood group))
- CDKN1B (cyclin dependent kinase inhibitor 1B)
- CHPT1 (choline phosphotransferase 1)
- CHST2 (carbohydrate sulfotransferase 2)
- CLDN8 (claudin 8)
- CNN3 (calponin 3)
- CSRP2 (cysteine and glycine rich protein 2)
- DHRS2 (dehydrogenase/reductase 2)
- DUSP6 (dual specificity phosphatase 6)
- EFNA1 (ephrin A1)
- EGFR (epidermal growth factor receptor)
- FARP1 (FERM, ARH/RhoGEF and pleckstrin domain protein 1)
- FHL1 (four and a half LIM domains 1)
- FZD7 (frizzled class receptor 7)
- GRB7 (growth factor receptor bound protein 7)
- GUCY1A1 (guanylate cyclase 1 soluble subunit alpha 1)
- H2AC25 (H2A clustered histone 25)
- H2BC8 (H2B clustered histone 8)
- HEPH (hephaestin)
- HOXD1 (homeobox D1)
- IGFBP5 (insulin like growth factor binding protein 5)
- IKZF1 (IKAROS family zinc finger 1)
- IRS2 (insulin receptor substrate 2)
- KDM3A (lysine demethylase 3A)
- KRT17 (keratin 17)
- MAGEA3 (MAGE family member A3)
- MAGEA6 (MAGE family member A6)
- MAP7 (microtubule associated protein 7)
- MYLK (myosin light chain kinase)
- NDRG1 (N-myc downstream regulated 1)
- NPC2 (NPC intracellular cholesterol transporter 2)
- NUPR1 (nuclear protein 1, transcriptional regulator)
- OXTR (oxytocin receptor)
- PAN2 (poly(A) specific ribonuclease subunit PAN2)
- PDK4 (pyruvate dehydrogenase kinase 4)
- PLAT (plasminogen activator, tissue type)
- PRAME (PRAME nuclear receptor transcriptional regulator)
- RNASE4 (ribonuclease A family member 4)
- ROPN1B (rhophilin associated tail protein 1B)
- RPS4Y1 (ribosomal protein S4 Y-linked 1)
- RUNX1 (RUNX family transcription factor 1)
- SAT1 (spermidine/spermine N1-acetyltransferase 1)
- SDC2 (syndecan 2)
- SEC61G (SEC61 translocon subunit gamma)
- SERPINA3 (serpin family A member 3)
- SFRP1 (secreted frizzled related protein 1)
- SNHG32 (small nucleolar RNA host gene 32)
- SOCS2 (suppressor of cytokine signaling 2)
- SOD2 (superoxide dismutase 2)
- TBX3 (T-box transcription factor 3)
- TCF4 (transcription factor 4)
- TGFBI (transforming growth factor beta induced)
- TLE4 (TLE family member 4, transcriptional corepressor)
- TMT1A (thiol methyltransferase 1A)
- TNC (tenascin C)
- TSC22D3 (TSC22 domain family member 3)
- TSPAN6 (tetraspanin 6)
- TXNIP (thioredoxin interacting protein)
- VAV3 (vav guanine nucleotide exchange factor 3)
- VCAN (versican)

Down-regulated or lower (80):
ADRB2 AK1 ALAS1 ALDH2 ALOX5AP AQP3 ATF5 AUTS2 B4GALT5 CA2 CALM1 CALML4 CAV1 CCL5 CD9 CEACAM1 CEACAM6 CEBPA CFB CFD CLIC3 CLTB COL4A1 COL4A2 CPA3
CREB1 DPT ETS1 FABP5 FAS FBLN1 FERMT1 FGF9 G0S2 GOLM1 HBB HBD HCAR3 HLA-DQA1 HOXB6 HOXB7 IFI27 IFIT1 IFITM1 IGHD IGKC IL1RN ISG15 JAG1 KRT13
KRT4 LAMP3 MAP2K3 MAT2A MTA1 MYL9 NEFH NLRP2 NR2F1 PODXL PRPF4 PTGDS PTPRC RARRES2 REEP1 RFX5 RGCC RGS2 RRS1 SEL1L3 SERPINB2 SLC1A1 SLPI SNAP25 SPP1
SRGN TACSTD2 TMC5 TOB1 XIST
